# Bone Marrow Peri-Vascular Stromal GSE89811 2

Organism: Mus musculus
Source: Enrichr library RNAseq Automatic GEO Signatures Mouse
Set type: genes differentially expressed between conditions of a GEO RNA-seq study

Up-regulated or higher (250):
Lpar6 Daglb Icam2 Piezo1 Adgrl4 Reep1 Stx2 Efna1 Irf8 C1qtnf1 Sh3bp5 Slc7a8 Mfng Aldob Ipo11 Gmpr Ephb4 Casp8 Rinl Dgkz Sft2d2 Rgs4 Marcksl1 Slc7a7 Rell1
Thbd Kdr Sgsm3 Ptgs1 Sdcbp Nectin2 Stab1 F2r Ly6e Sptlc2 Cd38 Mrc1 Uaca Stab2 Sox18 Epor Pecam1 Egfl7 Hmcn1 Tspan7 Arhgef15 Vsir Ap1b1 Calcrl Nod1
Depp1 B3gnt3 Cldn5 Nfkb1 Myo7a Selp Sgk1 Tmem88 Zbtb46 Gng11 Pkm Sirpa Ets2 Slc39a8 Pde2a Esam Lrg1 Slc31a2 Galnt15 Serpinb6b Smad1 Ap2s1 Noct Jcad Serpinb6a
Id1 Madcam1 Rab11a Sema6b Grap Card10 Crygn Tek Mylip Ecscr Mpp2 Sema6a Sema3f Tmem106a Snrk Vta1 Ackr5 Mmrn2 Slc43a3 Rasip1 Stom Jak3 Ndrg1 Naip2 Gpm6a
Ctnnal1 Snx8 Oit3 Kank3 Pxn Plpp1 Flt1 Plekhg1 Ackr1 Adcy4 Itga5 Arhgap31 Cavin2 Caskin2 Bok Arl4a Jag2 Lyn Arrb1 Adgrg3 Mcm3 Pea15a Trp53i11 Slc31a1 Slc38a6
Acacb St3gal4 F8 Pcdh17 Lhfpl2 2810025M15Rik Ctsl Aplnr Arhgap27 Mpp1 Fcho2 Fam171a1 Tnfrsf26 Dock6 Plxnd1 Ralb Plvap Cd300lg Gpr146 Rgl2 Cdr2l Ptprk Lnx2 Syt15 Exoc3l
Mafb Abca3 Il2rg Aldh3b2 Tjp1 Flt4 Plod1 Erg Ly96 Smap2 Afap1l1 Cpa3 Shroom4 Kif1a Gas2l1 Gng2 Prss34 Clec14a Abcc9 Tbc1d22a Cmtm3 Ushbp1 Pear1 She Pitrm1
Tbc1d4 Csgalnact1 Gpr4 Pip5k1c Cd36 Eng Rab3il1 Adgrg1 Ramp2 Gna12 Mgat4b A4galt Sipa1 Tpst2 Ptprb Cdh5 Afap1l2 F11r Rac1 Adh6b Pitpna Jak1 Vamp5 2900026A02Rik Rhoj
Gimap6 Lgmn Ccdc85b Rnf145 Plcg1 Btg1 Prkch Inka1 Map4k5 Robo4 Tmem204 Hspa12b Tie1 Psen2 Il6st Cotl1 Notch1 Arap3 Tanc1 Cd93 Fam43a Btnl9 Ets1 Ctla2a Tfpi
Tecpr1 Mtus1 Dnase1l3 Myzap Ripor1 Dusp1 Pim3 Swap70 Pdk1 Elk3 Npr1 Mmrn1 Plekho2 Tgfb1 Plscr2 Kif26a Cd247 Syngr2 Tcf4 Emcn Nrros Il13ra1 Ninj1 Prkd2 Kcne3

Down-regulated or lower (249):
Timp1, Rbms3, Nsg1, Maged2, Fut8, Aldh7a1, Lum, Ebf1, C1qtnf7, Spon1, Spsb1, Chst5, Cdh11, Antxr1, Tpbg, Vasn, Plekhf1, Steap4, Slc2a10, LHFP, Pdlim2, Ptprd, Prss23, Fstl1, Tmem47,
H2-Q10, Daam2, Adipoq, Rarres2, Chpf, Lman2l, Ptprz1, Pgf, Lamb1, Lgals3bp, Soat1, Epdr1, Plagl1, Tgfb1i1, Mlec, Wwc1, Nkd2, Efemp2, Cnn2, Cygb, Bmp4, Fgfr3, Sp7, Csf1, Dennd2b,
Nnt, Gpm6b, Fkbp9, Thbs2, Loxl3, Adam12, Angpt1, Rab34, Cx3cl1, Col16a1, Tll2, Pik3r2, Ogn, Tmem45a, Samhd1, Dlg3, Cp, Htra1, Ak1, Heyl, Igfbp5, Actr3b, Tuba1c, Pdzrn4, Hoxa10,
Gas6, Oat, Cnnm1, Islr, Gbgt1, Pdk3, Sgce, Pltp, Suox, Pten, Mtarc1, S100a11, Nupr1, Pdgfra, Anxa6, Olfml3, Pgm2, Tmem51, Calr4, Cdh2, Clec11a, B3galnt1, C1ra, Clu, Ghr,
Ccdc8, Igsf1, Emp3, Tmed1, Colec12, Ergic1, Olfml2b, Nptn, Ncald, Impact, Tle2, Twist2, Ism1, Eya4, Abi3bp, Gpc1, Bgn, Kirrel1, Cd63, Fibin, Slc5a3, Ncam1, Wls, Pla2g4a, Fasn,
Rspo2, Plcd1, Stat5a, Gstt1, Mylk, Fhip1a, Pcdhac2, Loxl1, Synpo2, Tsc22d3, Mrc2, Ndrg2, Lifr, Scara3, Maged1, Myl9, Cpxm1, Ahcyl1, Stk17b, Klhl13, Lepr, Flrt2, Ugp2, Eda, RP24-160I20.1,
Fuca2, Emp2, Fam13a, Fbn1, Bmp5, Col5a1, Fbln5, Chrdl1, Plppr3, Plxdc2, Gprin3, Habp2, Ikbip, Fam114a1, Olfml2a, Fah, Runx1, Igsf3, Kctd15, Rai2, Slc39a14, Cd1d1, Slc19a1, S1pr3, Alx4,
Mmp11, Gas1, Snai2, Sh3pxd2b, Nherf1, Itgav, Naalad2, Fat1, Vdr, Sftpa1, Sdc1, Adam5, Fkbp14, B3gnt9, Fhl1, Slc6a9, Cpq, Vegfc, Sned1, Ddr2, Plekha2, G0s2, Clmp, Fzd1, Smo,
Pcolce, Lox, Twsg1, Arsj, Gja1, Ddr1, Plac9, Frmd6, Tmem100, Esm1, Mrps6, Lmna, Slc35d3, Srpx, Selenbp1, Tln2, Niban1, Gpx8, Enpp5, Cd302, Selenos, Trf, Idh1, Robo2, Ugdh,
Kng2, Tbl2, Cxcl12, Emb, Pzp2, Tent5a, Cald1, Gstm2, Mdk, Kcnk2, Flvcr2, Akt2, Ssc5d, Pxylp1, Kitl, Igfals, Fads3, Podnl1, Pik3r1, Dixdc1, Ldlr, Tpm1, Pgrmc1, H2bc4

Study: GSE89811
